BRD-K55877261
Homo sapiens, Harmonizome dataset LINCS L1000 CMAP Chemical Perturbation Consensus Signatures

Set type: small molecule perturbation
Association: gene-small molecule associations by differential expression of gene following small molecule perturbation
Measurement: gene expression by L1000 assay

Increased expression (356):
CASP10, PPP1R13B, NUSAP1, CDC20, IL26, GPR22, USP2, ANKRD7, ATF6, WASL, PURG, ZNF345, KCTD7, STAMBPL1, KLHL11, HSPA13, PRKG1, APTX, ZCCHC10, PMS2P4, ANKRD36BP2, HMMR, TYMS, ZNF460, TAF13,
ADAM3A, TAF1B, AP4E1, NUCB2, ATP1B4, ATP8B3, MROH9, SUSD5, RAB8A, PPM1E, PCDHGB6, MYEF2, MB, TULP4, FBXO4, SCN9A, SMPX, CDY1, CDC14A, CAMK2N1, VPS50, NME7, RAG2, PRKN, DUS4L,
BMPR2, PNMA2, PGGT1B, STAG3L4, PCGF1, ZWINT, WDR70, IGF2BP1, COG5, SUPT7L, RAD21L1, ACTR8, DNAH17, ZNF254, EHF, CA3, UFL1, TMF1, VPREB1, GOLPH3L, DNAJC10, DNAJC3, DSC2, MYOZ2, DZIP1,
LARS2, KLK5, ZNF529, ASPHD1, ANKRD36, PIWIL1, NEK1, ZNF749, NKX3-2, IGLL1, PIGK, MORC1, DDX4, CLASP2, ZNF675, GPC5, PRKACB, ACOT11, CT62, STYXL1, MAP3K7CL, MIS18BP1, EPHA4, TIPRL, ZNF132,
PLK1, EPCIP, MYBPH, RABL3, SARS1, SH3BGR, TGM1, WT1, ACOXL, PDXK, ZNF549, SPRYD7, GPR63, ZNF14, CFAP43, FAM114A2, TRPC6, NNMT, CAMK4, FERRY3, TEX13A, MTMR7, PAPOLB, ADAM10, NACA2,
SLC5A12, POLR2J, ZDHHC6, TNNT2, PGK2, SLC7A11, MSRB2, SNAP29, CLIC5, POGLUT2, MAP9, BICD1, DGKB, GFPT1, PPFIBP1, PSPH, CNKSR2, WSB1, FRMD4B, POU4F1, TESPA1, PCK2, TMEM267, HPGDS, SLC25A31,
NFAT5, HMGB2, SPATA6L, MSH4, ACSBG2, MYLK3, MAVS, CDKN3, SRI, JPH3, DCAF13, CROCCP3, NECTIN3, KLK10, TRMT44, MCF2L2, SFN, CSNK1A1, OPRM1, ZBED2, SCRT1, SCRG1, NGDN, ZNF37BP, MTRR,
RCAN3, HRK, CA12, OR3A2, CHI3L2, PPARA, RS1, PDPN, IFNA5, DNAJC12, TH, GGPS1, MYH8, UCN, LAMB4, IQCK, ARHGEF2, PTGDR, ITGB8, QPRT, SLC4A7, PREPL, SLC18A2, USE1, NCOA2,
BRDT, GNG7, RABGAP1L, KLK6, CFDP1, P2RY1, BET1, GDAP1L1, GATA3, CFAP68, ABCB9, PLA2R1, CBLL1, IFT140, MGMT, PHOX2A, GOSR1, DGKE, CLEC2B, ZNF217, EXOC6B, CDC23, SLPI, LRPPRC, VAPA,
GOLGA4, SOX30, COL17A1, PKNOX2, SLC13A1, PRR14L, WDFY3, MYH3, PDZK1IP1, DYNLT1, NCAPG2, DCX, CCDC121, GPALPP1, SPACA1, SCG5, DOK5, RASA2, PEX11B, MEAK7, CCN6, IFNW1, SOX14, SNRPN, DNAJC28,
IMPG1, KPNA5, L3MBTL1, CLSPN, POT1, TRDN, GSTM1, BTBD7, FARP1, SYNPO2L, NPY2R, RACGAP1, NVL, SUPT3H, CAPN5, ZNF362, VCAM1, GSTM2, AFDN-DT, NUP62CL, FASTKD1, MSLN, NDC80, BABAM1, MYBPC2,
PAQR5, ANKMY2, ZNF780B, ABI3BP, DXO, ZCCHC4, UGCG, ZXDB, OSBPL3, FKBP14, MSTN, GPR85, RGS7, CAPN3, DHFRP3, BPESC1, TMEM214, JUP, VHL, PARP2, POMZP3, GALK2, CRYZL1, RNF19A, CCDC93,
HRH4, SLN, MUSK, S100A14, SEC14L4, LDHAL6B, ADAM2, CCDC33, CCR6, IQGAP2, VPS13A, MOCS2, ZNF117, DNM1L, CHODL, MYRF, NEB, LGALS2, MLLT1, ING2, ZNF480, CRNKL1, POU4F3, SCEL, KCNN3,
TNNI2, AMPD1, MTERF4, LPAR4, RAVER2, IL16, S100PBP, UFSP2, TUSC3, TONSL, FAF1, DUSP13B, ENPEP, KLHL26, HAND2-AS1, WT1-AS, SPA17, ARPP21, IFRD1, MMP7, NFASC, CLCN3, AURKA, TAS2R9, GUSB,
KANSL1L, KL, SUB1, CHPT1, SLC6A20, RPE65

Decreased expression (358):
CRK, CD40, CXCR1, ENO1, EFR3B, ZNF710, LYN, LHX6, OR1F1, SLC5A5, ALPL, CCT2, TGS1, CEP85, LYST, CES1, NCR2, CEND1, PLIN1, PRDM12, DIPK2B, HTATIP2, AEN, CXCL10, KRTAP5-8,
THBD, AXIN1, CRLF2, DDX5, DNA2, SLC6A6, LINC00574, ANXA2P2, FAM174B, PNLIPRP1, EIF2B5, TTR, RFX5, SLCO4A1, SYNGR1, INTS11, PARK7, CEACAM4, TCFL5, MYO1C, KBTBD4, SERPINF1, ABTB2, CCNE2, PLEKHA8P1,
S100A5, SLC66A3, CHRNB2, SAR1A, HPS1, PPIF, OR7C2, RECQL5, TM7SF2, KDSR, DUSP2, CD82, FOXH1, DNAH2, SLC37A4, BAZ1A, ATRX, TBXT, LITAF, HSD11B1, CXCL9, PLA2G2E, EDNRB, ZNF324, MAFG,
CELF1, EXOSC5, RRS1, UBE2G2, CYP1A1, AVPR1B, GEMIN4, HHLA1, ZBTB17, AMBRA1, THAP11, HLA-DOA, ANXA2, KLF15, ZNF783, PREP, SHBG, PITPNA, ADIPOQ, SNRPA1, DRD5, NAP1L1, IFI44L, FLVCR2, MTARC1,
LYPLA2, ADIRF, CD4, SLC7A10, CHRM4, CTIF, ATXN8OS, PTDSS1, IL15RA, SLC7A6, SYT2, AFF2, NOD2, ST3GAL2, CNTN2, EPB41L4B, SIRT3, PHKA2, KLHL21, MLYCD, PYGL, FMO3, SCNN1G, MT2A, PRLR,
TTPA, NDST2, AQP7, CNTFR, TMPRSS5, RPL7, AOC3, NR1H2, FGG, YWHAB, RPS17, SLC5A6, IRF2BP1, TUBB3, CELP, PDE4C, MMP12, MT4, TRMT2A, LMAN1L, TFDP3, HYAL2, HPS6, IDO1, YTHDF2,
IL23A, PROP1, KYAT1, GNAI1, CYP2C9, ADH1C, ESRRA, FGA, AOC2, ARR3, LMTK1, ECHDC3, FOSB, OR6A2, GALNT2, FGF4, CD8A, SLC22A14, CYSLTR2, SSTR2, CMPK1, S100A10, KCNA5, CHRNG, CPSF6,
REG1B, NOC2L, SLC35H1, ATAD3A, ANO10, NUDT18, RDH5, VSTM4, VARS1, FFAR2, HNRNPM, GNB1, PGD, CHST4, ADH1B, TRIM21, HLA-DRB6, LEP, NFE2L3, TLR4, NPPB, CFP, ASPH, OR2S2, GSTA3,
CNP, PTGER1, YRDC, PITPNC1, SMUG1, SUV39H1, MIR9-1HG, SLC16A7, CD8B, PPP2R5D, TLR8, REG1A, MRPL20, DVL1, ZCCHC24, TAP1, NRG2, CXCL11, C1orf216, SHC3, COL21A1, HIVEP3, SCAMP3, TRIM10, RIPK1,
KCNC3, MMRN2, FGF23, YWHAH-AS1, RING1, ENAH, IKBKE, VPS51, GSK3A, REPIN1, ARHGEF40, TLX1, IL12RB2, DAB1, AQP9, PNMA1, FADS3, ZBTB44, ZDHHC18, CHMP1B, RASA4, FABP5, AGO4, TNFSF12, CIDEC,
CHRNA6, RHBG, GRM6, TMEM131L, NCAPD3, H2AC14, APRT, CHRNA10, BCORL1, STARD8, FRMD8, POLR2D, CD68, TLR2, MAGI1, S100A6, HOXC11, ZC3H13, SH3GL1, NBN, MCPH1, GALR3, HAUS5, SELL, CD80,
LHX3, HTR1A, PPA1, CMKLR1, ACOT7, STX2, AHCY, RELN, CLDN17, INSRR, CPQ, ADAM19, UQCRH, HPX, XKR8, PTCRA, TCP10L, RRAD, COPS5, RCVRN, NADSYN1, E2F1, FLAD1, AADAC, PFKFB4,
ZNF611, PLD1, OR52A1, HLA-F, TNS2, C6orf47, KIAA0319L, CBX6, DYNC2I1, ZFP36L1, OCA2, PLEK, MX1, CASKIN2, DDB2, CR1, RNF41, JMJD7, GEMIN7, B3GALT4, ACP6, PSMD12, MIR22HG, NR2F2, NUDC,
PID1, TMSB10, ZNF160, PDZD7, HOXC5, SNCG, CD40LG, GLCE, HNRNPAB, SPHK2, CCT3, SLC13A4, NOP56, TNFRSF9, TGM2, FAM90A1, RGSL1, WHRN, IRAK3, SLC12A4, AAR2, LUZP4, ITGA7, ELP6, SLC22A4,
DRICH1, SYNCRIP, VEGFD, NOTCH1, ODAD2, MECOM, CPT2, SAA4
